LJP008 HCC515 24H-vorinostat-3.33
Homo sapiens, Enrichr library LINCS L1000 Chem Pert

Set type: genes differentially expressed after treatment with a drug or compound
Resource: https://clue.io/

Up-regulated or higher (52):
EIF5A, CXCL8, TMSB15A, TCF7L2, FYN, UCHL1, ELOVL5, COL1A1, TMEM45A, SGCB, CXCL5, ATF3, ROBO1, TUBA1A, MYLK, MAN1A1, RHOB, AKAP12, TUBB2B, HTATIP2, FRZB, CCND1, DHRS7, QPCT, SOX11,
GOLM1, FAM171A1, SERPINB4, GULP1, ALCAM, COL11A1, AEBP1, VAT1, ME1, XIST, WIPI1, SARAF, TMEFF1, TAC1, GNG11, MAP7, TUBB2A, SRPX, BACE2, FZD6, PCSK1, ASPN, G0S2, LGR4, METRN,
H1-0, CKB

Down-regulated or lower (61):
- DUSP3 (dual specificity phosphatase 3)
- UBE2S (ubiquitin conjugating enzyme E2 S)
- PLK1 (polo like kinase 1)
- JCHAIN (joining chain of multimeric IgA and IgM)
- SCGB2A2 (secretoglobin family 2A member 2)
- YTHDF1 (YTH N6-methyladenosine RNA binding protein F1)
- TRIM29 (tripartite motif containing 29)
- LTF (lactotransferrin)
- SFTPA2 (surfactant protein A2)
- COMT (catechol-O-methyltransferase)
- JADE2 (jade family PHD finger 2)
- DDX3Y (DEAD-box helicase 3 Y-linked)
- KIT (KIT proto-oncogene, receptor tyrosine kinase)
- ADI1 (acireductone dioxygenase 1)
- IGLL3P (immunoglobulin lambda like polypeptide 3, pseudogene)
- SRGN (serglycin)
- IGL (immunoglobulin lambda locus)
- IGLV1-40 (immunoglobulin lambda variable 1-40)
- IGLV2-23 (immunoglobulin lambda variable 2-23)
- CAPN1 (calpain 1)
- TOP2A (DNA topoisomerase II alpha)
- IGKV4-1 (immunoglobulin kappa variable 4-1)
- RXYLT1 (ribitol xylosyltransferase 1)
- CDC20 (cell division cycle 20)
- PCNA (proliferating cell nuclear antigen)
- MUC1 (mucin 1, cell surface associated)
- SPARC (secreted protein acidic and cysteine rich)
- HMGB2 (high mobility group box 2)
- IGKV1-5 (immunoglobulin kappa variable 1-5)
- SLC15A2 (solute carrier family 15 member 2)
- GUSBP11 (GUSB pseudogene 11)
- IGKV3-20 (immunoglobulin kappa variable 3-20)
- IGHD (immunoglobulin heavy constant delta)
- IGKC (immunoglobulin kappa constant)
- CRYBG1 (crystallin beta-gamma domain containing 1)
- MMP7 (matrix metallopeptidase 7)
- KIF20A (kinesin family member 20A)
- SLPI (secretory leukocyte peptidase inhibitor)
- USP1 (ubiquitin specific peptidase 1)
- IGFBP7 (insulin like growth factor binding protein 7)
- KDM5D (lysine demethylase 5D)
- PLAC8 (placenta associated 8)
- TMT1A (thiol methyltransferase 1A)
- IGLV3-19 (immunoglobulin lambda variable 3-19)
- KRT18 (keratin 18)
- MUC5B (mucin 5B, oligomeric mucus/gel-forming)
- SFTPB (surfactant protein B)
- SUV39H1 (SUV39H1 histone lysine methyltransferase)
- IGLJ3 (immunoglobulin lambda joining 3)
- PAN2 (poly(A) specific ribonuclease subunit PAN2)
- OPN3 (opsin 3)
- CCND2 (cyclin D2)
- FEZ2 (fasciculation and elongation protein zeta 2)
- FOS (Fos proto-oncogene, AP-1 transcription factor subunit)
- IGHM (immunoglobulin heavy constant mu)
- TSKU (tsukushi, small leucine rich proteoglycan)
- ACAT2 (acetyl-CoA acetyltransferase 2)
- CTSE (cathepsin E)
- NAV3 (neuron navigator 3)
- KRT15 (keratin 15)
- TGFBR3 (transforming growth factor beta receptor 3)
